CRCGN014_HEPG2_24H:E19
Homo sapiens, Harmonizome dataset Carcinogenome Chemical Perturbation Carcinogenicity Signatures

hexylresorcinol 40.2 um perturbation at 24 h in HEPG2 (Carcinogenome)

Set type: small molecule perturbation
Association: gene-small molecule perturbation associations by differential expression of gene following small molecule perturbation
Measurement: gene expression by L1000 assay

Increased expression (196):
SHB UBE2L6 BPHL EDN1 GFOD1 CIAO3 PMM2 SMIM40 CCNA1 TESK1 E2F2 FUT1 PTPRK IFNAR1 PPP1R13B BIRC2 CEBPD HEBP1 CYCS STK10 PLA2G4A CBR3 RFNG CXCL2 NPDC1
IL1B TRIM13 RAB21 PLP2 NOTCH1 PTGS2 PIK3CA LCN2 NR1H2 ATP11B HERC6 TIMM22 BAMBI NVL GDPD5 ZFP36 PIGB FAIM IKBKE CTSD MLLT11 SFTPB PRKX GADD45A NUDT9
GRB7 UBQLN2 NGRN SOX2 ALAS1 KIFBP ABCC5 FKBP4 TNF GRIN2A TREM1 EXO5 RAI14 MMP2 FGFR2 RRS1 SH3BP5 DUSP11 ANXA1 NR3C1 MOB3B TFAP2A GNAT2 SNX7 PTPN14
SOCS2 GHR FANCE PRKAG2 H2BC12 SLC6A5 ZFP69B IL37 CDC42EP1 GABRA4 CERK ARL4C CASP10 ITGA2 HABP2 CAMSAP2 MSRA RGCC ACVRL1 CYSLTR1 PRR15L CCL2 TAF4B TES SCGB1D2
LYN MTNR1A ATP6V1B1 SUSD4 DFFA RTN2 CAPN1 ZNF34 PRAMEF10 TIMM50 PACC1 SIX3 HTRA1 RRH NUCB2 BGN TBC1D31 MAGIX PCDHA9 JAG2 GNL2 ARNT2 ARHGDIB AIFM2 SLC6A3
CTNND1 NRG1 TRIB3 ESM1 KIF26B ZNF362 RFTN1 GUCY1A2 TENT4A ZNF250 SHBG NNAT ADAM9 RUSC2 SIRPA CNTNAP3B NME6 DYSF PDYN PELI1 FAM234B SLC27A3 SHC1 APOBR AFAP1
KCNAB1 GPR3 CHN1 PGRMC2 CD200R1 NECAP1 CEP41 TRIM8 TAS2R3 DCUN1D4 HSPA6 TXNRD1 TFDP3 CEP15 MMRN2 CHST4 CRYGA GCNT4 BBOX1 TAF1B OPN1SW EXT1 GALNT6 PKP2 HCN4
FZD1 ADAM21 KLF11 CRIP2 ATG10 OSGIN2 PTPRT OR3A1 KCNMB3 EFHD1 PAF1 CORO2A SLC17A4 BUB1B SSTR4 OR10H3 BHMT SLC27A6 NXF3 PRDM14 CCDC30

Decreased expression (99):
- LDHD (lactate dehydrogenase D)
- PIK3R4 (phosphoinositide-3-kinase regulatory subunit 4)
- CDC25B (cell division cycle 25B)
- TCTN1 (tectonic family member 1)
- INTS3 (integrator complex subunit 3)
- ZNF586 (zinc finger protein 586)
- PLEKHJ1 (pleckstrin homology domain containing J1)
- PLOD3 (procollagen-lysine,2-oxoglutarate 5-dioxygenase 3)
- ANKRD10 (ankyrin repeat domain 10)
- B4GAT1 (beta-1,4-glucuronyltransferase 1)
- ETFB (electron transfer flavoprotein subunit beta)
- DHRS7 (dehydrogenase/reductase 7)
- IARS2 (isoleucyl-tRNA synthetase 2, mitochondrial)
- CCDC86 (coiled-coil domain containing 86)
- PKIG (cAMP-dependent protein kinase inhibitor gamma)
- CCNB1 (cyclin B1)
- CCNB2 (cyclin B2)
- SCCPDH (saccharopine dehydrogenase (putative))
- TCERG1 (transcription elongation regulator 1)
- HSD17B11 (hydroxysteroid 17-beta dehydrogenase 11)
- LBR (lamin B receptor)
- ABCB6 (ATP binding cassette subfamily B member 6 (LAN blood group))
- HYOU1 (hypoxia up-regulated 1)
- MAP3K4 (mitogen-activated protein kinase kinase kinase 4)
- SKIC2 (SKI2 subunit of superkiller complex)
- PSRC1 (proline and serine rich coiled-coil 1)
- GALE (UDP-galactose-4-epimerase)
- AMDHD2 (amidohydrolase domain containing 2)
- STUB1 (STIP1 homology and U-box containing protein 1)
- ALDOC (aldolase, fructose-bisphosphate C)
- ICAM3 (intercellular adhesion molecule 3)
- C2CD5 (C2 calcium dependent domain containing 5)
- EED (embryonic ectoderm development)
- NNT (nicotinamide nucleotide transhydrogenase)
- GAA (alpha glucosidase)
- TIMM9 (translocase of inner mitochondrial membrane 9)
- SUV39H1 (SUV39H1 histone lysine methyltransferase)
- PCCB (propionyl-CoA carboxylase subunit beta)
- CDC20 (cell division cycle 20)
- P4HA2 (prolyl 4-hydroxylase subunit alpha 2)
- HAT1 (histone acetyltransferase 1)
- SLC5A6 (solute carrier family 5 member 6)
- RNF167 (ring finger protein 167)
- BLMH (bleomycin hydrolase)
- PRKAG1 (protein kinase AMP-activated non-catalytic subunit gamma 1)
- ARF5 (ARF GTPase 5)
- TOP2A (DNA topoisomerase II alpha)
- TWF2 (twinfilin actin binding protein 2)
- LRPAP1 (LDL receptor related protein associated protein 1)
- NISCH (nischarin)
- SLC7A5 (solute carrier family 7 member 5)
- ACAA1 (acetyl-CoA acyltransferase 1)
- SLC37A4 (solute carrier family 37 member 4)
- PLCB3 (phospholipase C beta 3)
- CDK1 (cyclin dependent kinase 1)
- HMGCS1 (3-hydroxy-3-methylglutaryl-CoA synthase 1)
- RSU1 (Ras suppressor protein 1)
- MYLK (myosin light chain kinase)
- COG4 (component of oligomeric golgi complex 4)
- ODF2 (outer dense fiber of sperm tails 2)
- ANKRD17 (ankyrin repeat domain 17)
- PTER (phosphotriesterase related)
- FOXO4 (forkhead box O4)
- CDKN3 (cyclin dependent kinase inhibitor 3)
- MELK (maternal embryonic leucine zipper kinase)
- RHEB (Ras homolog, mTORC1 binding)
- SLC25A13 (solute carrier family 25 member 13)
- DES (desmin)
- ATP6V0B (ATPase H+ transporting V0 subunit b)
- PSME1 (proteasome activator subunit 1)
- AFG3L2 (AFG3 like matrix AAA peptidase subunit 2)
- STK25 (serine/threonine kinase 25)
- FIS1 (fission, mitochondrial 1)
- ZDHHC6 (zDHHC palmitoyltransferase 6)
- MYBL2 (MYB proto-oncogene like 2)
- TM9SF3 (transmembrane 9 superfamily member 3)
- SDHB (succinate dehydrogenase complex iron sulfur subunit B)
- ENDOG (endonuclease G)
- PEBP1 (phosphatidylethanolamine binding protein 1)
- GPD1L (glycerol-3-phosphate dehydrogenase 1 like)
- CASC3 (CASC3 exon junction complex subunit)
- USP6NL (USP6 N-terminal like)
- NOC3L (NOC3 like DNA replication regulator)
- TBC1D10C (TBC1 domain family member 10C)
- ATP6V0E2 (ATPase H+ transporting V0 subunit e2)
- CST3 (cystatin C)
- HMGCR (3-hydroxy-3-methylglutaryl-CoA reductase)
- ASCC3 (activating signal cointegrator 1 complex subunit 3)
- PGM1 (phosphoglucomutase 1)
- POLR1A (RNA polymerase I subunit A)
- NCK1 (NCK adaptor protein 1)
- YME1L1 (YME1 like 1 ATPase)
- CCNA2 (cyclin A2)
- DDB2 (damage specific DNA binding protein 2)
- APPL2 (adaptor protein, phosphotyrosine interacting with PH domain and leucine zipper 2)
- WTAP (WT1 associated protein)
- PIH1D1 (PIH1 domain containing 1)
- CRTAP (cartilage associated protein)
- PLP1 (proteolipid protein 1)
